Organism: Homo sapiens
Source: Harmonizome dataset GEO Signatures of Differentially Expressed Genes for Kinase Perturbations
Set type: kinase perturbation
Association: gene-kinase associations by differential expression of gene following perturbation of kinase
Measurement: gene expression by microarray

Increased expression (300):
SEMA3A, RNF43, B4GALT1, MFAP2, ANO1, IFNGR2, IL1RAPL1, PTDSS1, TSHZ1, AKAP12, PSAP, GLYR1, CDH3, S100A10, RAB31, SEMA3C, ITGB4, SLC39A8, SH3D19, TM4SF18, KNOP1, GNB1, DOCK1, CAPN1, KRT18,
SEZ6L2, DHRS3, CASC3, RETSAT, PSMC5, SAV1, EZR, TEAD2, NFE2L1, ARL2, MYOF, SOX4, PTPN9, CD276, ZDHHC2, CD44, G0S2, IL13RA1, PLCB1, WLS, SLC2A1, LAMC2, ADAM9, KRT8, INPP4B,
COA1, ABR, TNIK, KIF1C, CNTNAP3, TINAGL1, AP2B1, CERK, VAT1, TMC4, TNFSF4, RESF1, APOBEC3C, PKN1, EFNB2, ABCC3, SLC9D1, DPYSL2, B4GALT2, ANXA2, CD59, PPP3CA, BCL2L1, ZNRF1, ASAP2,
GRAMD1A, DDR1, ADAM19, TSPAN13, PLPP3, NEBL, TTC39C, JCAD, MTUS1, LIMS2, TSPAN14, LARGE2, TP53I3, UFC1, PAPSS1, KLRC4, CYP24A1, PDLIM5, CMTM7, CNP, PRDX5, MPRIP, ANKIB1, ITGB5, HSPA1A,
EEF2K, BIK, PLEKHB1, OLFM2, SLCO3A1, BZW2, SERINC1, FHOD3, MXI1, EIF3D, TIGAR, IL17RD, DOCK3, HDAC9, ANAPC16, SLC39A6, APP, WWC1, SCUBE1, CDC42BPB, ARIH2, NETO2, PITRM1, CDH1, KIF26B,
PARP3, SERPINE2, CUEDC2, TMEM132A, ANTXR2, HERPUD2, FAM3C, CD83, FRMD5, GRAMD4, TCF12, CTSB, NBEAL2, ACAD10, FBXL2, SIRT1, TIAM1, POMGNT1, DDB2, SMURF2, ADGRF1, AKR1B1, HARS1, GPR87, KIF5A,
PHLDB2, MYO9B, ARHGEF3, PREP, NECTIN3, RABL6, DACT1, MACROH2A2, RELT, PDCD6IP, ATOX1, SPINT1, TMSB10, LITAF, CYFIP2, VPS41, CRY1, LYPLA2, PAPSS2, CRYL1, SULF2, PTPN1, TNFRSF21, TUBB, ARSG,
ATP2B4, ALDH1B1, TCL6, INF2, P4HA2, CMBL, CHKA, B4GALT5, CABLES1, JARID2, SERINC2, CHST6, AGRN, CDC42BPA, CXCL16, NOL8, STAM, ACTN1, CNPY3, CRIP2, FAM117B, DDA1, CUEDC1, MARVELD1, ATP11C,
SLC35E2A, IST1, MEIS2, CHPT1, LRIG1, DCTN1, SLC16A5, SPATS2L, SENP3, MBOAT7, RRAGA, ANXA1, OGFRL1, GALNT10, EEIG1, TLE1, FSCN1, PPARG, TMC5, GABRG2, GLB1L2, ANKRD10, FAM120B, ETV4, SLX4IP,
DRD1, MCF2L, LAMB1, CYP51A1, SMARCE1, RHPN1-AS1, RPS6KC1, ARSJ, PRKACB, HTR7, KLHL24, RAB10, CAPN2, ARHGAP12, PRKD3, LRRC8A, DCTN4, COCH, CAMK2G, PDLIM1, EEF2, ANXA3, DHCR24, AGPS, ARL4C,
DPYSL3, TWF2, FASTKD4, NPNT, SBF1, HSF1, F2R, ROCK2, UBAP2, YIPF3, ANXA6, RALY, CHTF8, MARCHF5, COL18A1, FASN, MCAM, FYN, ALDH1A3, GM2A, AHCYL2, PRDX6, INPP5D, SOCS6, ASRGL1,
PDE9A, CLIC4, SMAD1, WWC2, PLXNB2, DUSP6, PLPP2, ERV3-1, EPB41L4A, PAK2, ZFP64, SUPT4H1, PLLP, CACNB1, WDR1, NOAZFP, IGSF3, PROM1, PTPN21, TGFBR1, RAB3B, SCARB2, PSTPIP2, TMEM63B, LRRC8D

Decreased expression (300):
PALLD, PRPS2, RADX, CDK8, EIF4A3, PABIR2, GOLM1, ELP3, FXR2, SQLE, HLA-C, SMIM14, MAOB, CCT4, CDK1, TMEM9B, MTHFD1, ODAD2, ATP6V1A, CLU, MAGI1, DCTN3, MCMBP, IDH3A, ARAF,
XPO6, MCM6, GOT1, PERP, PRKACA, TECR, STK39, YBX1, HLA-DRA, FKBP4, NDUFC2, HDAC1, STOM, NQO1, CSNK1A1, TXNRD1, AURKA, MT2A, BAG4, CALM1, IMPDH2, CCDC47, COPS3, SUCLG2, TES,
CAV2, FADS1, RAD51, STIM2, PAM, EIF4H, TFRC, HNRNPH1, XRCC6, SUV39H1, ZDHHC16, MCM2, MET, USP46, DIXDC1, CCNF, ETV1, DPP4, CLCN4, NRDC, UBE2Q1, TK1, LRRC1, KIF18B, DAZAP2,
CDC45, FXR1, CD81, CRABP2, RACGAP1, NUSAP1, EPS8, RPA1, AHCY, RFC5, LIPH, HMCES, ATAD2, PRDX3, UTP4, PDGFC, EFR3A, PHGDH, CA11, FUCA2, RHOBTB3, CCAR2, LUC7L2, WDR76, ATP5F1A,
ORC2, SCPEP1, MCM5, NDUFS2, LZIC, HIBADH, HNRNPK, ZNF350, RAB1B, SWAP70, MDH1, NDUFS1, TMBIM6, B2M, GPI, TGFB1, TOP1, GAPDH, SLC25A5, CTCF, REEP5, ATP5F1C, CCDC50, CYP4F11, PPFIA1,
TFDP1, MCM4, UBE2K, HPCAL1, PRC1, NASP, SMARCA5, PAGR1, KCTD6, DDAH2, ALDOA, PSMC3, VRK1, SPCS2, STK24, ARPC1B, SLC7A8, BIRC5, CKS1B, OSBP2, UXS1, MCM3, RRM1, KATNB1, GTSF1,
BCL7B, AATF, HSP90B1, PXK, TRIM28, ATP5F1B, DHX15, PARP2, TRIM56, MT1E, ACADM, EML2, BUB1, KIF2C, NMU, AP2S1, KDSR, PPAT, POLA2, LPCAT3, SLC25A23, NUP188, UGDH, ALDH16A1, TUG1,
GPSM2, KRT19, PSMD11, USP5, PLIN3, CARNMT1, ACO1, METAP1, S100A14, TBCD, ARNT, AAMP, ADIPOR1, VPS33B, C12orf75, PTMS, SRSF1, XAB2, ILF2, LMNB2, C1QBP, EIF3G, CLPB, CTR9, SDHB,
ABCF1, NOLC1, PSMB2, GALNS, SPRYD7, MT1L, HFE, HJURP, PHLPP1, MTCH2, RIC1, DDX60L, INTS7, USH2A, HLA-B, GBE1, CHRAC1, EED, MID1IP1, TUBGCP3, ADGRE5, PMPCB, MAN1A1, PARP1, SACK1D,
TOPBP1, PRPF3, DHRS7B, PSMD14, ATP8B3, CSE1L, ALG8, NOL9, SCNN1A, HNRNPA2B1, HNRNPAB, PLK1, FH, LDHA, ARL6IP1, IARS2, ALAS1, TUBB4B, ALDH3A2, ALCAM, DDX23, H1-0, FBLN1, ACAD9, GRB2,
KPNA4, PRPS1, CFAP20, GTSE1, BZW1, PTPN13, PAK4, NXF1, OAT, DNAJC1, MRPL48, TEX2, ANP32B, ABCC2, CACNA1H, HAT1, CFL2, MINDY4, FAM8A1, SLC71A2, NCAPD2, NELFCD, SUN2, DCAF6, NUDT5,
SEC23B, DDX39A, PPP6R3, SLC38A5, MKX, PLP2, SRSF2, TAF15, CD47, EWSR1, ALYREF, NUP50, CPT1C, SNCG, GLG1, VPS36, DDX54, CD109, HIPK3, SKP2, TAP2, DAZAP1, AFF4, PWP2, SEC24D

Gene list: CDK8_knockdown_63_GSE19199
Study: GSE19199
Link: http://www.ncbi.nlm.nih.gov/geo/query/acc.cgi?acc=GSE19199
